CD46
Homo sapiens, Harmonizome dataset CM4AI KOLF21J CRISPRi Gene Perturbation Atlas

CD46 molecule, complement regulatory protein. The protein encoded by this gene is a type I membrane protein and is a regulatory part of the complement system. The encoded protein has cofactor activity for inactivation of complement components C3b and C4b by serum factor I, which protects the host cell from damage by complement. In addition, the encoded protein can act as a receptor for the Edmonston strain of measles virus, human herpesvirus-6, and type IV pili of pathogenic Neisseria. Finally, the protein encoded by this gene may be involved in the fusion of the spermatozoa with the oocyte during fertilization. Mutations at this locus have been associated with susceptibility to hemolytic uremic syndrome. Alternatively spliced transcript variants encoding different isoforms have been described. [provided by RefSeq, Jun 2010] (NCBI Entrez Gene Database, 4179)

Set type: gene perturbation
Association: gene-gene perturbation associations by differential expression of gene A following perturbation of gene B
Measurement: gene expression by RNA-seq

Increased expression (196):
PLA2G2C, MYL6B, NR2E1, PRG4, PGR, NEUROD2, CXCR6, LILRA4, GPRC5D, UTS2B, KLK6, SLC11A1, TGM1, C7orf57, TMEM52, MEIKIN, FAM9B, DIO1, TAS2R10, BHMT2, MEIS1, LOC124906010, CHRNA10, TYR, CEMP1,
ATP8A1, SH2D6, HGD, SERPINA11, MIIP, FABP1, CARD18, IFITM1, NANOS3, SDR9C7, SPAM1, FFAR4, FOXR1, KCNJ1, SLC39A12, SPINK13, DLL4, CX3CR1, ATOH7, KHDC3L, MOGAT3, RAPSN, TRPV5, SNTB2, ADAD2,
NUGGC, SSTR5, PECAM1, FETUB, SLC22A13, ETV2, ERLN, ZNF728, FKBP4, COL3A1, ENKUR, GC, WNT16, KCND3, ARL14EPL, CLEC6A, GBP4, STAT3, TEX53, NOTCH2NLB, SMIM45, RTL9, MYOCOS, LRATD2, H3-5,
SELENOS, CATSPERH, NDP, SLC41A3, ANXA13, PRRG3, WNT11, FAM43A, DMP1, GJA9, TMPRSS11F, CST11, CD6, OR5B21, MSX2, FMR1NB, PTH, CAPN8, VPS54, PGLYRP1, TSPO2, GLIPR1L2, CCR8, SCRT1, CD5,
APOD, MAP3K19, POU2AF1, MUCL1, FOXE1, WNT7A, LMOD2, PCBP4, P2RX6, PTGIR, ARR3, EDN2, PHC3, PCDHGB2, RPA4, GAL3ST2, ITGBL1, FNDC8, SOWAHA, APP, CTXN2, RBM20, LLPH, EOMES, TTC22,
SLC17A2, ZNF831, VMO1, GOLGA8K, GALNTL5, SEZ6L, OPALIN, KCNA1, NOTCH2, GDPD3, AGAP2, DMRT1, CTSW, CD28, LYPD2, CDH22, NKX6-1, NLRP14, RTP3, CIB3, TMPRSS15, OR4M2, OR51I2, CEACAM21, SPAG6,
ASCL1, GRM1, PCDHGA11, GPR150, FGF7, CCDC87, STAP1, STEAP4, OLIG3, GRAP2, NAT16, FCN1, KRT15, NOC2L, SUN5, CHRFAM7A, SLITRK1, FGF10, RNF222, DDX39B, EIF2S3, PRMT1, ABCA1, EPHB3, LRRC32,
SKAP2, MERTK, VENTX, NDUFB9, CENPE, IFNAR1, ZNF311, HSP90AB1, PFKFB1, NWD1, RPS2, TSPAN7, KDM5C, ANP32B, GIPC1, TPD52L2, PAM, RPL10A, PYGB, ZNF878, EDNRA

Decreased expression (87):
KMO, FUBP1, ZNHIT1, CD46, UNC13D, HYAL3, EML6, MYCT1, RGPD3, SPATA31H1, ZBTB38, ATP8B4, CLDN11, GNRHR, EVI5, CYP27B1, TWIST1, MITF, PLIN4, IL6ST-DT, KICS2, H2BC21, EPOP, STING1, CLDN16,
ASB2, BDKRB2, PPIL6, ARHGDIG, MAMSTR, ZNF287, FAM167B, TANGO6, PITX2, LIMS1, TMEM186, TTYH2, CRHBP, REST, FBXL19, TNR, CRYBA1, PCDHGA1, NPIPB15, MESP1, LSS, NTNG1, BAMBI, DND1, IGIP,
CCDC38, MAEL, RCOR2, NHS, A2ML1, FAM178B, RNF40, SYN2, KTN1, PRPS1, BRF1, SNPH, PRICKLE1, FGFR4, ZFC3H1, MINDY3, MARCHF6, CALD1, ALDH5A1, COL4A6, CTDSP1, ASIC1, RGS5, TP53I11, CERCAM,
RBM27, IGSF9, ALDH18A1, TMEM272, HTRA1, ITFG2, CACNA1H, APPBP2, ZNF594, FKBP15, PCGF1, ZNF653
